Hmc3 Ketamine 2R6R-Hnk 2S6S-Hnk GSE134782 4
Homo sapiens, Enrichr library RNAseq Automatic GEO Signatures Human

Study: GSE134782
Set type: genes differentially expressed between conditions of a GEO RNA-seq study

Up-regulated or higher (250):
ABHD4, ACTB, ACTG1, ACTN4, ACTR1B, ADRM1, AHCY, AIF1L, AIP, ALDOA, APBB1, APEH, APH1A, ASF1B, ASNS, ATP6V0B, AUP1, BAG6, BCAM, BCL2L1, BGN, BOK, BSG, BTBD2, CAPG,
CAPNS1, CCN1, CD151, CDC34, CDK4, CDKN1A, CFL1, CHCHD2, CLCN7, CNN2, COMMD4, CORO1B, CPNE1, CSRP1, CTSD, CUL7, CYC1, DAP, DGCR6L, DYNC2I2, E2F1, ECI1, EEF1A2, EEF1D, EEF1G,
EEF2, EFEMP2, EIF4EBP1, ELOB, ENO1, EPS8L2, ERGIC3, EXOC7, FADS2, FANCG, FASTK, FAU, FBXW5, FDPS, FDXR, FIBP, FKBP8, FLNA, FLOT2, FSCN1, FTH1, FTL, G6PD, GALK1, GAMT,
GAPDH, GNAI2, GNB2, GPAA1, GPS1, GPX4, GRINA, GSDMD, GSTP1, H1-10, HELZ2, HLA-B, HLA-C, HM13, IDH2, IFITM3, IGFBP4, IGFBP7, ILK, INPPL1, IRAK1, ISG15, ITM2C, ITPR3, KLHDC3,
LASP1, LBH, LGALS1, LGALS3BP, LLGL1, LOC102724560, LONP1, LOXL1, LOXL2, LRP1, LRP10, LY6E, MAF1, MAGED1, MCM2, MCM5, MCRIP1, MDK, MFGE8, MGAT4B, MMP24, MOV10, MRPL38, MT-CO1, MT-CO2,
MT-CO3, MT-ND1, MT-ND2, MXD4, MYBL2, MYL6, MYL9, MYO1C, NDUFA11, NDUFB11, NDUFS8, NDUFV1, NNMT, NPPB, NQO1, NR1H2, OBSL1, P4HB, PCK2, PCSK7, PDLIM7, PEA15, PFKL, PFN1, PHB2,
PHC2, PHGDH, PHPT1, PITPNM1, PKM, PLEKHJ1, PLEKHM2, PLXNA1, PLXNB2, PPP1CA, PRDX5, PSAP, PTK7, PTOV1, PYCR1, QPRT, RAB1B, RAB34, RABAC1, RABL6, RALY, RBCK1, RFNG, RIC8A, RNASEH2C,
RNF5, RNPEPL1, RPL10, RPL13A, RPL15, RPL18, RPL18A, RPL28, RPL29, RPL35, RPL36, RPL7A, RPL8, RPL9P8, RPLP0, RPLP1, RPS10, RPS15, RPS16, RPS19, RPS2, RPS2P5, RPS3, RPS5, RPS9,
RPSA, SCAMP4, SEPTIN9, SERPINH1, SHMT2, SLC25A1, SLC25A11, SLC25A6, SLC2A4RG, SLC35B2, SLC39A13, SLC3A2, SLC4A2, SLC7A5, SMG5, SNRPB, SNTA1, SPATA20, SQSTM1, STK25, SURF4, TADA3, TAGLN, TECR, TGFB1I1,
THOP1, THY1, TK1, TKT, TLN1, TMEM54, TNNT1, TPD52L2, TPI1, TRAF4, TRAF7, TRIB3, TRIM28, TSPO, TUBA1A, TUBB, TUBB4B, TUFM, UBE2S, UBXN6, UCKL1, UQCRC1, VAT1, WDR18, ZYX

Down-regulated or lower (250):
RPS24, OSBPL8, PSMA4, TMOD3, CAPRIN1, USP9X, NAP1L1, ASPH, CCBE1, DCBLD2, H2AZ1, SEPTIN11, HSP90AA1, RBPJ, RPL5, DEK, TWF1, CBX1, WAPL, DHX9, PTGES3, CPD, LMO7, DYNC1H1, EIF2S1,
SMURF2, CHORDC1, CAPZA1, HSP90B1, IPO7, PSME4, PLCB4, UBQLN1, NACA, CDV3, SLC38A2, XRCC5, NPR3, DSP, SPTLC2, UAP1, CTNNAL1, RPL7, CDK6, NUCLEOLIN, DDX3X, PALM2AKAP2, CSE1L, TNPO1, SRP9,
MBOAT2, ITGB1, CEMIP2, FANCI, HNRNPK, SHCBP1, RANBP2, EIF4G2, ARHGEF12, EIF3E, ETF1, NIN, EEF1A1, PPP1CC, CLIC4, PSMD1, HSPD1, PPP2CA, EPRS1, HSPA9, TRAM1, KPNA4, STAG2, SMS, CEP55,
CSNK1A1, ARL6IP1, DDX18, CEP170, SMG1, VPS35, HMGCR, PRRC2C, CCT5, MSH6, BCLAF1, PAICS, LDHA, TOP1, TFRC, HNRNPA3, KIF3B, PLK2, TARDBP, HSP90AB1, BUB1, ADAM9, EXOC5, COPB2, TMED2,
HNRNPH1, WDFY1, CAND1, CDC5L, CMPK1, THBS1, TOP2A, OPA1, MYO1B, FSTL1, TARS1, ADAMTS1, TRIP12, KPNA2, NRIP1, ERBIN, MTPN, PTPN11, RAB3GAP1, CBX5, PAFAH1B1, BUB1B, FAT1, RPL6, MATR3,
SYNCRIP, PJA2, PRKDC, GLO1, RPS27A, LARS1, G3BP1, KIF11, ATAD2, KPNB1, HNRNPU, CAV1, NAA50, CCT6A, RAD21, SSR3, BZW1, CALD1, EIF2S2, CLTC, MACF1, SRSF3, IQGAP1, EIF3A, ALCAM,
ACSL4, TAOK1, NUCKS1, PSMC1, GNAI3, ATP8B1, ANLN, YWHAZ, COL8A1, SEPTIN7, BNIP3L, AZIN1, POLR2B, RRM1, CCT2, VDAC3, PRKAR1A, HNRNPA2B1, SACS, SUPT16H, CSDE1, PAPOLA, SRSF1, MAP1B, CALM2,
STT3B, FAR1, LDHB, C11orf58, SF3B1, HNRNPM, USP34, EIF5, IPO5, KCTD20, ANXA2, UBR5, MAPRE1, ACTR3, FAM91A1, DDX1, LRPPRC, USP7, CANX, CKAP5, NPM1, HSPA4, SERBP1, ANXA1, FXR1,
HECTD1, PIK3C2A, TCEA1, AC013461.1, HNRNPA1, SET, MYOF, ACTR2, KIF5B, TEAD1, YWHAQ, RAP1B, PRPS1, DDX21, AHNAK, OLA1, TMEM123, HSPA8, NUSAP1, PANK3, COPB1, MKI67, HNRNPR, NCKAP1, METAP2,
TCP1, DHX15, PLS3, MYH10, CORO1C, SPCS3, HMGB1, TM9SF3, HMGCS1, FRMD6, RAB3B, PRC1, P4HA1, CCT8, SEPTIN2, ANP32A, RPS6, PLOD2, MET, GJA1, TRA2B, DNAJA1, DDX6, CNOT1, CALU
